Gene set: zidovudine-5333
Species: Homo sapiens
Database: Harmonizome dataset CMAP Signatures of Differentially Expressed Genes for Small Molecules
Set type: small molecule perturbation
Association: gene-small molecule associations by differential expression of gene following small molecule perturbation
Measurement: gene expression by microarray

Increased expression (100):
ADAM23, APBB3, ARHGAP35, ARHGAP4, ARHGDIG, ASB1, ATM, ATP2A3, ATP7A, B3GNT3, BCL7A, CACTIN, CAMSAP1, CCPG1, CDC5L, CEACAM6, CFLAR, CHRNB2, COL8A1, CXCL8, DAPK3, DAZAP2, DGCR11, DUSP2, E2F1,
EIF1AY, ELF4, ELK1, ELSPBP1, EML2, F2R, FOSL1, FOXRED2, FSCN1, GBF1, GLYR1, H2AC13, HLA-J, HOXD1, HPS1, IL27RA, INO80D, ITGA3, KIAA0319L, LDB1, LMF2, LRRC20, MAP4, MRM1, MRPS12,
MXD4, MYCL, NCALD, NEB, NF1, NFKBIB, NNAT, NPRL3, NPTXR, NRP2, OPA3, PC, PIGL, PIM2, PIP5K1A, PLEC, PMS2P2, PPIL2, PPM1F, PRODH2, RGS10, RHPN1-AS1, RPL35A, RUFY3, S100A8,
SERPINA1, SMC1A, SMYD5, SNAPC4, SPPL2B, SUPT6H, TAFAZZIN, TFIP11, TH, TIMELESS, TMPRSS2, TRAF2, TRIM3, TUBA4B, TUT1, TYMS, TYRO3, UBQLN4, USB1, VWA1, ZBTB17, ZNF37BP, ZNF589, ZNF609, ZNF783

Decreased expression (97):
FGGY TGIF1 NDUFA1 AVEN ARHGEF5 TUBA3D GOLPH3 FLCN KIF16B DHRS7B REXO4 RGS17 KIF20A SYNGR3 PAQR3 DNAJC7 COQ6 THG1L SPANXC MMP9 B4GALT2 ARHGAP10 HCFC2 NPY1R DLEU2
RASA2 ANKZF1 INSIG2 P3H4 RNF121 ANKRA2 PISD TRAPPC2 ZNF394 ERH C1orf115 NPM3 PCSK7 MCUB ZNF552 ZNF675 HMGB3P1 NDE1 CGREF1 MBTPS2 GCHFR ATP13A2 HP1BP3 BBS10 TMSB15A
MANBA STK39 MKNK2 SCMH1 TULP4 MEA1 H2AC18 GNA13 MORC3 GPR137B C1orf159 PIGH BBC3 BCAS4 IMPACT FKBPL PSMB10 MINDY1 RAP1B H1-3 SPRING1 CDR2L GRAMD2B BAGE RPA3
TOR1B XRCC3 ABLIM3 AKIP1 CYP27B1 CDCA3 HOOK2 CENPC SLC35F5 MPI MNS1 XPNPEP3 ANKS1A ARHGEF18 C21orf91 DGKD SFT2D2 NXN METTL4 SSNA1 TTF2 CPOX
